# CPC006 MCF7 24H-mk-0591-80.0

Organism: Homo sapiens
Source: Enrichr library LINCS L1000 Chem Pert
Set type: genes differentially expressed after treatment with a drug or compound
Resource: https://clue.io/

Up-regulated or higher (97):
CDH3 USP14 DCAF10 RRP8 MIA2 PTK2B CAP1 SNCA CDKN3 CCL25 ALMS1 NPRL2 ASRGL1 C11ORF48 LOC100170939 MAIP1 MAPKBP1 BTF3P11 KCNK5 FBXL12 CDHR1 CEP68 ANKRD12 BNC2 INVS
AMZ2 RNF34 RSU1 CFAP68 BHLHE40 PWP1 KRT5 AAMDC CD47 DAPK1 FRY MVB12B GRID2 ARID5A AMACR DDX18 SYNGR3 CALM1 PAX4 RAD50 APMAP TMEM258 COL8A2 MISP SMC1A
EDA CBLL1 UBQLN2 CASKIN2 CRY2 IL16 ALDOB ADH5 PLCE1 PMM2 ESR1 BAG4 TAF1A ITGA8 ADCY2 TRIM13 EI24 SLC25A13 APBB2 DNAJB4 CYP2W1 FBXO9 HNF4G ATRAID DTL
STXBP2 PLXNA1 ENSA CLN3 JMJD7 ERLIN1 CRIM1 PPARG CELF3 PROS1 APOE HSD17B11 EOLA1 PNP CD81 AMDHD2 CLU HOMER2 CEP76 LMO4 EP300 CPD

Down-regulated or lower (182):
ABHD2, ABHD5, ACOT13, ACTA1, ACTB, ACTR5, ADAM3A, ADAM5, ADCK2, ADGRA2, ADGRB3, ADGRE3, ADSS2, AKR1C1, ALAD, ALDH6A1, ALOX12, ALOX12B, ALOX5, AMBRA1, AMD1, AMH, ANKHD1, ANKLE2, ANKRD12,
ANKRD27, ANXA3, AP4S1, APAF1, APP, APPBP2, ARFGEF2, ARHGAP26, ARHGAP33, ARHGDIB, ARL1, ARL6IP4, ARMC8, ASB1, ASMT, ASNS, ATIC, ATP6AP2, ATP8B4, ATP9A, BACH1, BCL2L1, BCL6, BCL7A, BFSP2,
BOP1, BTN3A1, C7, CACNG1, CACNG2, CADM4, CAPN9, CASK, CASP10, CD47, CD7, CD84, CD86, CDC16, CDC42EP3, CDH18, CDHR5, CDKL5, CEND1, CENPA, CES3, CETP, CHRNA4, CLDN11, CLDN9,
CLSTN1, CLTC, CMA1, CNOT4, COL18A1, COL4A6, COL5A1, COX5B, CXCL2, CYP2C9, CYP2D6, DAXX, DBN1, DCAKD, DDX27, DEGS1, DLX4, DNAJC1, DNAJC9, DPAGT1, DUSP14, DUSP3, DYNLL1, EED, EIF4EBP1,
EIF4G1, ELMO1, FBXW4P1, FERMT2, FGF18, FLAD1, FLJ11292, FOLH1, FRAT1, FRAT2, FUBP1, FUT2, FXYD3, GABBR1, GABRA5, GAS7, GDF2, GFI1B, GK, GMIP, GML, GNAS, GNB3, GPATCH3, GPLD1,
GPM6A, GPR161, GPX7, GRK3, GTF2A1, GUCA2B, GUCY1A2, H2AC4, H2AC6, H2AC8, H2BC5, H2BC9, HBB, HNRNPC, HOXC4, HPCA, HROB, IFFO1, IKBKE, IL1B, JMJD6, KIFBP, KYAT3, LAGE3, LAMA3,
LSR, MAPKAPK5, MBTPS1, MRM2, MYL9, NENF, P2RY13, PAFAH1B3, PAK4, PCMT1, PEX11A, PIP4K2B, PKIG, PPIB, PPP1R13B, PSME2, PTK2, PTPRC, RETREG2, RPN1, SACK1E, SATB1, SMC4, STAT5B, TEDC2,
TFDP1, TGFBR2, TIMM17B, TRAM2, TRAPPC6A, USP7, ZC2HC1C
